# 28d MCT

Organism: Rattus norvegicus
Source: Enrichr library TG GATES 2020
Set type: genes differentially expressed in rat or human cells and tissues after a compound
Resource: https://toxico.nibiohn.go.jp/english/

Genes (1115):
Aass, Abat, Abca8, Abcb1a, Abcc3, Abcc8, Abcd1, Abcg5, Abhd4, Abhd5, Abhd8, Abi3bp, Ablim1, Ablim3, Dap, Ackr3, Ackr4, Ackr5, Acly, Acot9, Acox2, Acp5, Acsf2, Acsl1, Acsl3,
Acsm2, Acsm5, Acss3, Actr2, Actr2-ps1, Acyp1, Adam8, Adamts1, Adgra3, Adgre1, Adgrf5, Adgrg2, Adgrg6, Adgrl1, Adgrl4, Adh1c, Adm, Adnp, Adra1b, Aebp2, Agfg1, Agpat2, Agpat3, Agtr1a, Agxt,
Ajuba, Ak2, Akirin1, Akr1b15, Akr1c3, Akr1c8, Akr7a3, Aldh1a1, Aldh1a7, Aldh1b1, Aldh1l2, Aldoa, ALDR5, Amn1, Anapc2, Angptl6, Ankrd13c, Ankrd37, Ankrd44, Anxa2, Anxa4, Anxa7, Aoc1, Dao, Aopep, Apln,
Aplnr, Apmap, Apoa4, Apoc2, App, Appl1, Appl2, Aprt, Aqp7, Arhgap18, Arhgap24, Arhgap26, Arid1b, Arl11, Arln, Arpc2, Arpc3, Arpp19, Arsb, Asl, Asns, Aspg, Asrgl1, Atf5, Atl3,
Atp11c, Atp1a1, Atp2a2, Atp2b2, Atp5if1, Atp6v1d, Atp9a, Atxn10, Awat1, Axl, B3gnt2, B4galt5, Bace1, Baiap2l1, Bcap29, Bcar3, Bcl10, Bcl2l1, Bcl3, Bcl9, Bet1l, Bicd2, Bkgd, Bloc1s2, Bmf,
Bmp4, Bnip3, Bnip3l, Bsg, Bst2, Btg2, Btg3, C10h17orf58, C1h19orf33, C1qb, C1qc, C1rl, C2cd2, C2cd2l, C4bpa, C5h1orf50, C7h19orf25, C8h11orf52, C8h11orf65, C8h11orf71, Ca14, Ca2, Ca3, Ca8, Cab39,
Cabp1, Cacna1f, Cacul1, Cadm1, Camsap2, Capg, Capn2, Capn5, Capns1, Card10, Casp12, Casp3, Cast, Cav2, Cavin2, Cavin3, CBM2, Cc2d1b, Ccdc120, Ccdc167, Ccdc68, Ccl24, Ccl26, Ccl5, Ccn2,
Ccnd1, Ccnd2, Ccng1, Ccno, Cct8, Cd14, Cd276, Cd300c2, Cd38, Cd44, Cd46, Cd63, Cd74, Cd99, Cdadc1, Cdc23, Cdc42, Cdc42ep3, Cdc42se1, Cdh13, Cdh17, Cdh2, Cdk2ap2, Cdkn1a, Cdkn1c,
Cdo1, Cds1, Cebpb, Cebpd, Cemip, Cenpv, Cep15, Cers6, Cert1, Cfap20, Cgn, Chd1l, Cib2, Cidea, Cirbp, Cited2, Clasp1, Clcn3, Cldn10, Clec14a, Clec9a, Clic1, Clip2, Clu, Clybl,
Cmc1, Cndp1, Cnpl, Col12a1, Col13a1, Col4a1, Colec11, Commd3, Comp, Comtd1, Cops7a, Coq10a, Coq10b, Coro1a, Cox7a1, Coxfa4l3, Cpb1, Cpd, Cpne2, Cpq, Cr1l, Creb3, Crebl2, Crip1, Crls1,
Cry1, Cry2, Cryab, Crym, Csf1r, Cstb, Cstf3, Ctdsp2, Ctnna1, Ctps2, Ctsd, Ctsf, Ctsl, Cttn, Cxadr, Cxcl12, Cxcl14, Cxxc1, Cyb561, Cyb5r4, Cygb, Cyp17a1, Cyp1a2, Cyp26a1, Cyp26b1,
Cyp2d4, Cyp2j3, Cyp2t1, Cyp4a3, Cyp4f17, Cyp4f4, Cyp4v3, Cyp51, Cyria, Cystm1, Cyth2, Dab1, Dcakd, Dcn, Dctn1, Dcxr, Ddc, Ddhd1, Ddhd2, Ddit4, Ddx17, Dennd2d, Dglucy, Dhrs7, Dhrs7b,
Diaph1, Dkk3, Dnajb4, Dnase1l3, Dock7, Dock8, Dph5, Dpy19l3, Dpys, Dpysl2, Dram1, Dspp, Dtwd2, Dus1l, Ecm1, Ect2, Ednrb, Egln3, Egr1, Lbp, Eif2ak2, Eif2ak3, Eif4ebp1, Eif4ebp2, Elapor1,
Elf1, Elovl5, Elovl6, Eml2, Emp1, Enc1, Enpp3, Enpp5, Entpd5, Epb41l5, Epcam, Ephb6, Ephx1, Eps15, Eps8l2, Erap1, Erg28, Ergic1, Ermard, Esm1, Esr1, Esrrg, Ethe1, Ets1, Ets2,
Extl1, Ezr, F11r, Fabp1, Fabp2, Fabp4, Fads3, Fahd1, Fam117a, Fam117b, Fam43a, Farp1, Fasn, Fat1, Fbn1, Fbp1, Fbxo30, Fbxo6, Fbxo8, Fcgr2b, Fcna, Fdft1, Fhit, Fhl2, Filip1l,
Fkbp4, Flii, Flot2, Flvcr2, Fmo1, Fmo5, Fnip2, Folr2, Foxh1, Foxn2, Frmd8, Frzb, Ftcd, Fxr1, Fxyd5, Fxyd6, Fyb1, Fyco1, Fyn, G0s2, Gadd45a, Gadd45b, Gars1, Gas6, Gask1b,
Gbp7, Gca, Gcdh, Gemin8, Get1, Gimap4, Gipc1, Gjb2, Gjd3, Glod4, Glrx3, Gls2, Glt8d1, Glyctk, GM13377, Gnai3, Gnmt, Gnptab, Golm1, Got2, Gpam, Gpat4, Gpnmb, Gpr68, Gpt,
Gpt2, Gpx2, Grb7, Gskip, Gsta3, Gstm3, Gstm4, Gstm7, Gstp3, Gtf2f1, Gtf3c3, Gucy1a1, Gucy1b2, Guk1, Gusb, Gzma, H2-q7-ps1, H2AW, Haao, Hacd2, Hace1, Hapln3, Hdac2, Hdgfl3, Hdip1,
Hebp1, Hectd1, Herc6, Hes1, Hexim1, Hjv, Hlcs, Hmgcr, Hmmr, Hmox1, Hnrnpa2b1, Hpgds, Hps1, Hsd17b10, Hsd17b13, Hsd17b2, Hsd17b6, Hspb1, Hsph1, Hyal3, Id1, Idh2, Ifi27l2a, Ifitm1, Ifngr2,
Ifrd1, Ift25, Iftap, Igf2bp3, Igf2r, Igfals, Igfbp1, Igfbp2, Igfbp3, Igfbp5, Igg-2a, IGHM, Igll2, Ihh, Ikbip, Il10rb, Il1a, Il1b, Il33, Il7, Il7r, INF2Q, Inhba, Inhbc, Inhbe,
Inpp1, Insig2, Ip6k2, Irf7, Irx1, Islr, Isyna1, Itga7, Itgav, Itgb1, Itm2c, Itpk1, Itpr1, Ivd, Jam2, Jam3, Jcad, Jchain, Jun, Junb, Kank1, Rerg, Kcnj8, Kdr, Khk,
Kif3a, Kifc3, Kitlg, Klf11, Klf6, Klhl12, Kmo, Kng2, Krt18, Krt19, Krt79, Krt87, L3hypdh, Lama5, Lamc1, Lamp1, Lasp1, Lbhd2, Ldaf1, Cdk1, Lgals2, Lgals3, Lgals3bp, Lgalsl, Lgmn,
Lgsn, Lhfpl2, Limk2, Lin7a, Lmna, LOC100910424, LOC100911946, LOC100912151, LOC100912449, LOC100912602, LOC102548267, LOC102550606, LOC134484068, LOC501038, Lox, Lpgat1, Lpin2, Lpl, Lrg1, Lrp11, Lrrc28, Lrrfip1, Lsr, Ltbp1, Ltbp4,
Lurap1l, Ly6i, Lynx1, Lysmd2, Lyz2, Lztfl1, Mab21l3, Macf1, Macrod2, Maf1, Mafk, Maged2, Magee1, Magi3, Manba, Map1lc3a, Map2k6, Map3k20, Map3k4, Map4k4, Map7, Marveld1, Mavs, Mbd2, Mcl1,
Mcm4, Mcm6, Mcpt1, Mcrip2, Mdh1, Mdm2, Med31, Meis2, Mettl26, Mex3c, Mfge8, Mfsd1, Mgarp, Mgll, Mgmt, Micall2, Mier3, Mims2, Mmd2, Mmgt1, Mmp12, Mmp14, Mmp15, MOBQ4, Mpeg1,
Mpv17l, Mrc1, Mreg, Mro, Mrpl33, Msrb3, Mtfp1, Mtmr7, Mup4l1, Mvp, Myadm, Mybl1, Myc, Myh10, Myl12a, Myo5b, Myo7b, Myof, Naa60, Nagk, Naglu, Napsa, Narf, Nat8, Nav2,
Ncald, Nck2, Ndrg2, Ndufaf4, Nek6, Nek7, Net1, Neurl3, Nfe2l2, Nfkb2, Nfkbia, Nhej1, Nhsl3, Ninj1, Nip7, Nipal2, Nipsnap1, Nipsnap3b, Nme3, Nol3, Nos3, Nox4, Npdc1, Nr1d2, Nr1i3,
Nr2f2, Nr4a1, Nras, Nrcam, Nrep, Nrg1, Nsmce2, NUDT10, Nudt18, Nudt5, Nup153, Nup54, Nxn, Nxt2, Oasl2, Obp3, Ocln, Odc1, Olr1, Olr59, Omd, Osbpl11, Otc, Otub2, Otud1,
P2ry14, P4ha1, Pabpc1l2a, Pak1ip1, Palmd, Papss2, Paqr9, Pawr, Pbk, Pcdh17, Pclaf, Pcsk6, Pdgfc, Pdgfra, Pdgfrb, Pdia4, Pdlim1, Pdp2, Pea15, Pelo, Per2, Perp, Pf4, Pgap1, Phlda2,
Phlda3, Phtf2, Pi4ka, Pias3, Pink1, Pip4p2, Pkdcc, Pklr, Pla1a, Pla2g12a, Pla2g15, Pla2g4a, Plbd1, Plce1, Plekhf2, Plekhh1, Plin3, Pln, Plod2, Plpp2, Plpp6, Pltp, Plvap, Plxnb1, Pm20d2,
Pmm1, Polg2, Polr2b, Poteml2, Ppa1, Ppat, Ppia, Ppic, Ppif, Ppl, Ppm1f, Ppm1k, Ppp1r12a, Ppp1r2, Ppp1r3b, Ppp1r9b, Ppp2cb, Ppp2r2d, Ppp2r5a, Pprc1, Pradc1, Prdx4, Prdx5, Prim1, Prkaa1,
Prkd3, Prmt2, Prnp, Prodh1, Prodh2, Prorp, Proser2, PRSS43, Prtg, Psd3, Psmg4, Psph, Ptger3, Ptgfr, Ptgfrn, Ptgs1, Pth1r, Ptprb, Ptprd, Ptprs, Pvr, Pxmp2, Qdpr, R3hdm2, Rab11a,
Rab11fip1, Rab13, Rab1b, Rab30, Rab7a, Rac1, Rac2, Racgap1, Ralbp1, Ralgps2, Rap1b, Rasgef1b, Rassf10, Rbbp8, Rbbp8nl, Rbck1, Rbm43, Rbms1, Rcan2, Rcbtb2, Rcl1, Rdh10, Reep5, Relb, Rell1,
Reln, Resf1, Retreg1, RGD1559600, Rgs2, Rgs4, Rgs5, Rhbdf2, Rhob, Rhoc, Ric8a, Rin2, Ripk1, Rnase1l2, Rnasel, RNASET2A, Rnd1, Rnd3, Rnf11l2, Rnf169, Robo2, Rpl19, Rps27l, RPS4L, Rras,
Rrs1-ps9, RT1-Ba, RT1-CE5, RT1-Da, Rtn4, S100a10, S100a11, S100a4, S100a6, S1pr1, S1pr2, Sack1h, Samd4b, Sanbr, Sat2, Scaper, Scn1b, Sdf2l1, Sdr42e1, Sds, Sel1l, Selenom, Selenon, Sema6a, Serinc3,
Serpina6, Serpina7, Serpinb9, Serpine1, Serpine2, Setd4, Sez6, Sfmbt1, Sfxn1, Sgcb, Sh3bgrl, Sh3bp5, Sh3d19, Sh3glb1, Sh3yl1, Shmt2, Siglecf, Sik3, Siral2, Sirpa, Skap2, Slain2, Slc10a2, Slc12a4, Slc12a7,
Slc13a2, Slc13a4, Slc16a10, Slc16a12, Slc17a1, Slc1a2, Slc1a6, Slc20a1, Slc22a23, Slc22a4, Slc22a7, Slc22a8, Slc25a24, Slc25a44, Slc25a48, Slc25a51l1, Slc2a5, Slc35d2, Slc35e3, Slc37a4, Slc38a2, Slc38a3, Slc39a10, Slc39a6, Slc39a8,
Slc41a2, Slc43a1, Slc45a3, Slc46a1, Slc48a1, Slc4a1, Slc4a4, Slc5a6, Slc66a3, Slc6a13, Slc6a8, Slc7a1, Slc9a9, Slc9d1, Slco1a6, Slco1b2, Slco2a1, Sltm, Smagp, Smarca2, Smc5, Smc6, Smim22, Smoc1, Smtn,
Snrnp25, Snx10, Sod3, Sorbs2, Sorl1, Sowahc, Sox17, Spag9, Spc24, Spice1, Spidr, Spin2b, Spink1, Spsb1, Sptan1, Sptbn1, Sqle, Srd5a1, Srd5a3, Sri, Srsf1, Srxn1, Stab1, Stab2, Stac3,
Stap2, Stard5, Stau2, Steap3, Stradb, Stx2, Sulf2, Sult1b1, Sult1c2a, Sult2a6, Sumf1, Sumf2, Susd2, Svop, Synpo, Tacc3, Taf11l1, Taldo1, Tap2, Tapbp, Tax1bp3, Tbc1d2, Tbc1d8, Tbcel, Tceal1,
Tceal9, TCPM1, Tdo2, Tdp2, Tent5a, Tent5c, Tfrc, Thbd, Thnsl1, Thoc5, Thrsp, Thyn1, Ticam1, Timp1, Tirap, Tjp1, Tkfc, Tm2d1, Tmbim7, Tmem106a, Tmem106b, Tmem120a, Tmem123, Tmem150a, Tmem150c,
Tmem184c, Tmem43, Tmem50b, Tmem62, Tmem79, Tmem87b, Tmem98, Tmod1, Tmpo, Tnfaip3, Tnfrsf11b, Tnfrsf12a, Tnfrsf9, Tnip1, Tnpo1, Tnrc6b, Tollip, Tom1, Tom1l2, Top2a, Topbp1, Tpm3, Tpm4, TPRGL, Traf3,
Trappc2, Trappc6a, Trib3, Trio, Trip6, Tsc22d1, Tsc22d2, Tslig2, Tspan7, Tspan8, Tspyl4, Tstd3, Tsx, Ttc3, Ttc36, Ttc38, Ttc8, Ttyh3, Tuba4a, Tubb6, Tusc2, Tusc3, Tut7, Tyms, Tyro3,
Ubd, Ube2c, Ugp2, Ugt2b7, Unc5cl, Urad, Uroc1, Use1, Usp2, Vangl1, Vim, Vldlr, Vmp1, Vnn1, Vxn, Wdr11, Wfdc1, Wipf1, Wipi1, Wwox, Xpot, Ywhah, Zbtb20, Zbtb39, Zbtb4,
Zbtb44, Zbtb47, Zdhhc2, Zfat, Zfp395, Zfp420, Zfp513, Zfp688, Zfp770, Zfyve16, Zfyve26, Zfyve27, Zmat3, Zpr1
